# Everolimus_COLO 205

Organism: Homo sapiens
Source: Harmonizome dataset Tahoe Therapeutics Tahoe 100M Perturbation Atlas
Set type: drug perturbation
Association: gene-drug perturbation associations by differential expression of gene following drug perturbation
Measurement: gene expression by RNA-seq

Everolimus perturbation in COLO 205 cell line (Tahoe Therapeutics)

Increased expression (100):
- NFAT5 (nuclear factor of activated T cells 5)
- B2M (beta-2-microglobulin)
- LCN2 (lipocalin 2)
- HKDC1 (hexokinase domain containing 1)
- IFI6 (interferon alpha inducible protein 6)
- SLC12A2 (solute carrier family 12 member 2)
- ANXA2 (annexin A2)
- MACC1 (MET transcriptional regulator MACC1)
- INTS6 (integrator complex subunit 6)
- MYO1E (myosin IE)
- HSP90AA1 (heat shock protein 90 alpha family class A member 1)
- SIPA1L2 (signal induced proliferation associated 1 like 2)
- ERN1 (endoplasmic reticulum to nucleus signaling 1)
- SPTBN1 (spectrin beta, non-erythrocytic 1)
- FTH1 (ferritin heavy chain 1)
- SYNE2 (spectrin repeat containing nuclear envelope protein 2)
- SQSTM1 (sequestosome 1)
- LMO7 (LIM domain 7)
- SERINC5 (serine incorporator 5)
- TMC5 (transmembrane channel like 5)
- CTNNB1 (catenin beta 1)
- LRCH1 (leucine rich repeats and calponin homology domain containing 1)
- EXT1 (exostosin glycosyltransferase 1)
- HS2ST1 (heparan sulfate 2-O-sulfotransferase 1)
- MAN1A1 (mannosidase alpha class 1A member 1)
- GCLC (glutamate-cysteine ligase catalytic subunit)
- ARIH1 (ariadne RBR E3 ubiquitin protein ligase 1)
- LIMA1 (LIM domain and actin binding 1)
- B4GALT5 (beta-1,4-galactosyltransferase 5)
- ENO1 (enolase 1)
- MAP7 (microtubule associated protein 7)
- EPS8 (EGFR pathway substrate 8, signaling adaptor)
- HLA-A (major histocompatibility complex, class I, A)
- RNASEH2A (ribonuclease H2 subunit A)
- FNDC3B (fibronectin type III domain containing 3B)
- ATP1B1 (ATPase Na+/K+ transporting subunit beta 1)
- ELOF1 (elongation factor 1)
- IFI27 (interferon alpha inducible protein 27)
- YWHAZ (tyrosine 3-monooxygenase/tryptophan 5-monooxygenase activation protein zeta)
- PDZD8 (PDZ domain containing 8)
- CATSPERB (catsper channel auxiliary subunit beta)
- ZNF292 (zinc finger protein 292)
- CXCL8 (C-X-C motif chemokine ligand 8)
- SNTB1 (syntrophin beta 1)
- AKAP13 (A-kinase anchoring protein 13)
- C6orf132 (chromosome 6 open reading frame 132)
- EREG (epiregulin)
- SMAD3 (SMAD family member 3)
- FNDC3A (fibronectin type III domain containing 3A)
- BAIAP2L1 (BAR/IMD domain containing adaptor protein 2 like 1)
- KYNU (kynureninase)
- NFKBIZ (NFKB inhibitor zeta)
- LURAP1L (leucine rich adaptor protein 1 like)
- ARHGAP5 (Rho GTPase activating protein 5)
- FTL (ferritin light chain)
- RPS8 (ribosomal protein S8)
- TJP1 (tight junction protein 1)
- YAP1 (Yes1 associated transcriptional regulator)
- KLF6 (KLF transcription factor 6)
- TNFAIP3 (TNF alpha induced protein 3)
- FHIT (fragile histidine triad diadenosine triphosphatase)
- PHACTR4 (phosphatase and actin regulator 4)
- ZBTB43 (zinc finger and BTB domain containing 43)
- DENND4C (DENN domain containing 4C)
- SHB (SH2 domain containing adaptor protein B)
- PUM1 (pumilio RNA binding family member 1)
- FZR1 (fizzy and cell division cycle 20 related 1)
- DUSP16 (dual specificity phosphatase 16)
- ITGA2 (integrin subunit alpha 2)
- DIP2B (DIP2 acetate--CoA ligase B (putative))
- FOS (Fos proto-oncogene, AP-1 transcription factor subunit)
- RPS12 (ribosomal protein S12)
- GPBP1 (GC-rich promoter binding protein 1)
- TNFRSF21 (TNF receptor superfamily member 21)
- ETV6 (ETS variant transcription factor 6)
- FOSB (FosB proto-oncogene, AP-1 transcription factor subunit)
- EML4 (EMAP like 4)
- UBE2H (ubiquitin conjugating enzyme E2 H)
- RC3H1 (ring finger and CCCH-type domains 1)
- USP54 (ubiquitin specific peptidase 54)
- MEIS2 (Meis homeobox 2)
- XDH (xanthine dehydrogenase)
- MT2A (metallothionein 2A)
- TNFRSF10B (TNF receptor superfamily member 10b)
- LPP (LIM domain containing preferred translocation partner in lipoma)
- NEBL (nebulette)
- AFF4 (ALF transcription elongation factor 4)
- SGK1 (serum/glucocorticoid regulated kinase 1)
- TBL1XR1 (TBL1X/Y related 1)
- SAMD9 (sterile alpha motif domain containing 9)
- NCOA7 (nuclear receptor coactivator 7)
- PLIN2 (perilipin 2)
- LLGL2 (LLGL scribble cell polarity complex component 2)
- ZFP36L1 (ZFP36 like 1 zinc finger CCCH-type)
- CEMIP (cell migration inducing hyaluronidase 1)
- BAZ1A (bromodomain adjacent to zinc finger domain 1A)
- TRIM2 (tripartite motif containing 2)
- UBAP1 (ubiquitin associated protein 1)
- TOX3 (TOX high mobility group box family member 3)
- ANXA1 (annexin A1)

Decreased expression (100):
UBC, NDRG1, P4HB, LYZ, GAPDH, PTMA, HLA-B, HSP90B1, HSPA5, IGFBP3, EIF1, TM4SF1, AHNAK, NPSR1, RPL35A, RBM39, ACTG1, TNS4, PABPC1, ZMYND8, ARHGAP26, GMDS, SCD, ATP11A, TMSB10,
UFM1, POU2F2, BTBD9, MBNL2, ACBD3, XAF1, HLA-C, TOP2A, PDIA4, EGR1, AGAP1, DDX60, TBC1D22A, MUC13, DIAPH3, DDX5, EZR, GOLGB1, POLR2A, SREBF2, RFC3, DDX17, CANX, RBCK1, EGLN3,
H1-0, DDX60L, SMC4, IRF1, S100A10, EIF4A1, RPS6, LOC102724023, MPHOSPH8, MYH9, CALR, CDK12, ACSL3, AP2B1, KLHL24, KDM3B, TMPRSS4, HDAC4, PDE4D, RPL34, ATXN1, AP3B1, DSCAML1, VIM, DNAJC3,
IGF1R, PCK1, PLSCR2, PDIA6, ASH1L, COPB1, PPIB, HNRNPA1, RPS19, LOC112694756, PRSS22, UGP2, RPS29, OGA, SETX, DEK, SEC16A, TIPARP, ZNF638, CTNNA1, GRIN2B, SRP54, ATAD2, MKI67, CALU
